Organism: Homo sapiens
Source: Enrichr library LINCS L1000 Chem Pert
Set type: genes differentially expressed after treatment with a drug or compound
Resource: https://clue.io/

Up-regulated or higher (92):
- GABRB3 (gamma-aminobutyric acid type A receptor subunit beta3)
- ZFAND5 (zinc finger AN1-type containing 5)
- TFAP2A (transcription factor AP-2 alpha)
- ACO2 (aconitase 2)
- AKR1C3 (aldo-keto reductase family 1 member C3)
- H4C4 (H4 clustered histone 4)
- JPT2 (Jupiter microtubule associated homolog 2)
- ARSD (arylsulfatase D)
- CASP1 (caspase 1)
- AKR1B1 (aldo-keto reductase family 1 member B)
- ATP11A (ATPase phospholipid transporting 11A)
- ICOS (inducible T cell costimulator)
- DPYSL3 (dihydropyrimidinase like 3)
- IQSEC3 (IQ motif and Sec7 domain ArfGEF 3)
- CARMIL1 (capping protein regulator and myosin 1 linker 1)
- TBC1D1 (TBC1 domain family member 1)
- APMAP (adipocyte plasma membrane associated protein)
- FKBP1A (FKBP prolyl isomerase 1A)
- F7 (coagulation factor VII)
- ARID4B (AT-rich interaction domain 4B)
- LSM14A (LSM14A mRNA processing body assembly factor)
- IQCH (IQ motif containing H)
- HTR5A (5-hydroxytryptamine receptor 5A)
- CMAS (cytidine monophosphate N-acetylneuraminic acid synthetase)
- NALF1 (NALCN channel auxiliary factor 1)
- CACNG4 (calcium voltage-gated channel auxiliary subunit gamma 4)
- AQP1 (aquaporin 1 (Colton blood group))
- ASPH (aspartate beta-hydroxylase)
- SPAG7 (sperm associated antigen 7)
- TSKU (tsukushi, small leucine rich proteoglycan)
- HNRNPAB (heterogeneous nuclear ribonucleoprotein A/B)
- ZC3H7B (zinc finger CCCH-type containing 7B)
- ITM2B (integral membrane protein 2B)
- GUF1 (GTP binding elongation factor GUF1)
- UTP14A (UTP14A small subunit processome component)
- ATP2C1 (ATPase secretory pathway Ca2+ transporting 1)
- SMNDC1 (survival motor neuron domain containing 1)
- IL16 (interleukin 16)
- RAC2 (Rac family small GTPase 2)
- NR0B2 (nuclear receptor subfamily 0 group B member 2)
- MAPRE3 (microtubule associated protein RP/EB family member 3)
- LAP3 (leucine aminopeptidase 3)
- CACNG5 (calcium voltage-gated channel auxiliary subunit gamma 5)
- DNAI2 (dynein axonemal intermediate chain 2)
- ARL6IP1 (ARL6 interacting reticulophagy regulator 1)
- WSB1 (WD repeat and SOCS box containing 1)
- COQ8A (coenzyme Q8A)
- ARHGAP33 (Rho GTPase activating protein 33)
- CUL9 (cullin 9)
- IPO9 (importin 9)
- FGF5 (fibroblast growth factor 5)
- IFNGR1 (interferon gamma receptor 1)
- NR3C1 (nuclear receptor subfamily 3 group C member 1)
- FAM149B1 (family with sequence similarity 149 member B1)
- NOSIP (nitric oxide synthase interacting protein)
- BCLAF1 (BCL2 associated transcription factor 1)
- ATP2B3 (ATPase plasma membrane Ca2+ transporting 3)
- ABCA1 (ATP binding cassette subfamily A member 1)
- GTF2E2 (general transcription factor IIE subunit 2)
- ABCA5 (ATP binding cassette subfamily A member 5)
- FLJ42627 (uncharacterized LOC645644)
- HSPG2 (heparan sulfate proteoglycan 2)
- NR0B1 (nuclear receptor subfamily 0 group B member 1)
- SH3BP5 (SH3 domain binding protein 5)
- NPTN (neuroplastin)
- CDC14B (cell division cycle 14B)
- BCL10 (BCL10 immune signaling adaptor)
- C1QA (complement C1q A chain)
- PPP1CA (protein phosphatase 1 catalytic subunit alpha)
- ITGA2 (integrin subunit alpha 2)
- ATP5F1D (ATP synthase F1 subunit delta)
- ITCH (itchy E3 ubiquitin protein ligase)
- KIRREL1 (kirre like nephrin family adhesion molecule 1)
- FOXF1 (forkhead box F1)
- NOP14-AS1 (NOP14 antisense RNA 1)
- REEP5 (receptor accessory protein 5)
- HNF4G (hepatocyte nuclear factor 4 gamma)
- CDC40 (cell division cycle 40)
- NPHP4 (nephrocystin 4)
- LDB1 (LIM domain binding 1)
- KIF5C (kinesin family member 5C)
- SLC5A6 (solute carrier family 5 member 6)
- SIRT3 (sirtuin 3)
- CTRL (chymotrypsin like)
- DKK3 (dickkopf Wnt signaling pathway inhibitor 3)
- FRMPD4 (FERM and PDZ domain containing 4)
- NABP1 (nucleic acid binding protein 1)
- ESR1 (estrogen receptor 1)
- PLCE1 (phospholipase C epsilon 1)
- ATP2B1 (ATPase plasma membrane Ca2+ transporting 1)
- DHRS7 (dehydrogenase/reductase 7)
- WFDC8 (WAP four-disulfide core domain 8)

Down-regulated or lower (60):
- ZNF83 (zinc finger protein 83)
- KRT31 (keratin 31)
- EIF5 (eukaryotic translation initiation factor 5)
- DGCR8 (DGCR8 microprocessor complex subunit)
- DAP (death associated protein)
- TFDP1 (transcription factor Dp-1)
- DDR1 (discoidin domain receptor tyrosine kinase 1)
- CLEC7A (C-type lectin domain containing 7A)
- ANGPT2 (angiopoietin 2)
- HELZ (helicase with zinc finger)
- EIF5A (eukaryotic translation initiation factor 5A)
- ASGR1 (asialoglycoprotein receptor 1)
- DOCK9 (dedicator of cytokinesis 9)
- CYFIP1 (cytoplasmic FMR1 interacting protein 1)
- ARTN (artemin)
- CASP10 (caspase 10)
- CHIC2 (cysteine rich hydrophobic domain 2)
- FRMD8 (FERM domain containing 8)
- HSPH1 (heat shock protein family H (Hsp110) member 1)
- ATXN7L1 (ataxin 7 like 1)
- RSRP1 (arginine and serine rich protein 1)
- ZNF821 (zinc finger protein 821)
- DHRS2 (dehydrogenase/reductase 2)
- MELK (maternal embryonic leucine zipper kinase)
- RAB27A (RAB27A, member RAS oncogene family)
- ERG (ETS transcription factor ERG)
- ARHGAP32 (Rho GTPase activating protein 32)
- GFUS (GDP-L-fucose synthase)
- PFKL (phosphofructokinase, liver type)
- NMT1 (N-myristoyltransferase 1)
- DENND3 (DENN domain containing 3)
- EML3 (EMAP like 3)
- GATA3 (GATA binding protein 3)
- FAT1 (FAT atypical cadherin 1)
- CD47 (CD47 molecule)
- ADGRA2 (adhesion G protein-coupled receptor A2)
- CENPC (centromere protein C)
- PKIG (cAMP-dependent protein kinase inhibitor gamma)
- DTNB (dystrobrevin beta)
- CLCNKB (chloride voltage-gated channel Kb)
- ATP6V0C (ATPase H+ transporting V0 subunit c)
- HBB (hemoglobin subunit beta)
- ADD3 (adducin 3)
- IL1B (interleukin 1 beta)
- PPBP (pro-platelet basic protein)
- DYRK2 (dual specificity tyrosine phosphorylation regulated kinase 2)
- ZNF586 (zinc finger protein 586)
- ARHGAP33 (Rho GTPase activating protein 33)
- DDX19A (DEAD-box helicase 19A)
- RALA (RAS like proto-oncogene A)
- IGHM (immunoglobulin heavy constant mu)
- KPLCE (KPRP N-terminal and LCE C-terminal like protein)
- GAR1 (GAR1 ribonucleoprotein)
- ARHGEF7 (Rho guanine nucleotide exchange factor 7)
- ANK2 (ankyrin 2)
- CREBZF (CREB/ATF bZIP transcription factor)
- FOXO4 (forkhead box O4)
- AGGF1 (angiogenic factor with G-patch and FHA domains 1)
- CYP1A1 (cytochrome P450 family 1 subfamily A member 1)
- SCP2 (sterol carrier protein 2)

Gene set: CPC009 HEPG2 6H-BRD-K59705555-10.0
